Gene set: Concomitant Bcorl1 Braf Vemurafenib-Resistant GSE107370 2
Species: Homo sapiens
Database: Enrichr library RNAseq Automatic GEO Signatures Human
Study: GSE107370
Set type: genes differentially expressed between conditions of a GEO RNA-seq study

Up-regulated or higher (250):
DNM3, LA16C-306E5.2, FAM114A1, PHF12, TOGARAM2, SPRY1, PIK3R3, EYA1, FXYD3, CDK7, FLOT2, LRRC73, S100A13, LRRC1, FRMD3, WNK4, ADA, SMG6, TF, CDH2, FBLN5, SCO1, FBXO27, ACAP1, MYH15,
MINK1, IQGAP2, NAAA, E2F6P3, NEUROG2, MICOS10-NBL1, ZSWIM5, HS3ST1, ENO3, CCDC102B, H1-2, ENTREP1, KCNJ8, AGMO, RABEP1, TESC, EMC10, PDE3B, RFTN1, PPP2R2C, H2AJ, ANKEF1, ZNF385D, KLF14, MAST1,
AGAP2, MOK, SCARA5, RILP, LARGE2, PFKFB3, GNAL, GLOD4, SUSD5, PRKAR2B, VWA1, TESK2, CCNG2, ZNF670, BACC1, SPECC1, MAP2K4, ART3, ALDH3A2, CYB5D2, FCRLA, AL137860.1, SRR, AQP3, COX10,
GRAMD1B, GRM8, DDR1, GRIA2, GRID1, GSN, MEOX2, PCDH7, FARP1, FKBP1B, TMEM256, ELOVL2, GABARAP, PTPRU, SGCD, RBBP9, PDZD2, C17orf75, GTF2IP4, LNP1, ARRB2, SAT2, MAT2A, LIF, ALX4,
PRRX1, SCN1B, VWA5A, PLD2, PHF2P2, CYB5D1, SOX8, HOXD13, HS3ST3B1, RANGRF, USP22, PIGS, FDCSP, KCNJ10, FZD1, NXN, PGCKA1, FCGRT, GSS, ZP4, ZSWIM7, SLX1B, REM1, BLMH, IL13RA2,
DIPK1A, UBE2G1, SNAP25, GBP1, ZNF415, SLC16A13, COLEC12, ZNF436, AL513122.1, BARX2, SLC46A1, ZNF853, GNAS, ADORA2B, NLGN2, RPL7P9, S100A1, SNX22, MYH10, GPR153, TBC1D4, TGFBI, BOC, SERPINA5, PCOLCE,
ISYNA1, IGFBP7, KCTD11, ADPRM, SLC24A3, SEPTIN6, KDELR3, NEURL4, CRLF1, EDARADD, SESN3, TRIM51, PLCD1, CST2, MYL9, SFRP1, MIEF2, SEMA3G, ZBTB45P1, GSTZ1, AC087499.5, SLC22A17, LHX1, DALRD3, PCCA,
NLK, CNTN3, SLC1A1, B3GNT7, GALNT18, TVP23C, RP11-568K15.1, MAGED2, ELMO1, ATP1B2, SPATS2L, ASAP3, AMPD3, SGSM2, BAALC, FABP7, SAMD10, GNAO1, ULK2, THSD4, KCTD12, IL15RA, STX1B, TLX2, UBBP4,
KRT6B, STARD5, CHADL, KCND1, CHRNB2, HAPLN1, EPN2, TMTC4, GREB1L, LCN2, ETNK2, PXYLP1, RNF135, DHRS13, KCNMA1, MGP, SERPINA3, NT5DC1, RPAIN, SNURF, PAK6, OGDHL, TMEM256-PLSCR3, KBTBD7, PLCL2,
ANPEP, TSHZ2, RAB26, MED11, MAN1C1, ADAMTS7, SLC47A1, NEO1, RORB, DAB1, ERO1B, SOBP, B9D1, SERPINB6, FGF1, TSPAN12, FAM133A, EIF4EBP3, DNAH9, C14orf132, SCHIP1, CXCL1, FBXO24, NCKAP5, BMP7

Down-regulated or lower (250):
ABCC2, PPP1R15A, GRK3, TMEM38A, EGFL8, TSC22D2, DPYSL4, LHX8, BMAL2, SAMHD1, CYP2J2, ZMIZ2, GABRE, C3orf52, CH17-264B6.4, LHFPL6, ZNF350, MMP19, ALPK2, ZNF726, ANO1, KDR, CIDECP1, INPP5A, GAN,
STAC, AC009299.4, RCAN1, SLITRK2, ARC, CELSR3, ZNF542P, DGKI, NR4A1, OGFRL1, CORO7, ZNF701, MKNK2, BTBD19, HBG2, UBE2F-SCLY, ATG101, NECTIN2, LMNTD1, C4B, GJA5, MEF2B, TNXB, LIMD1, TUFT1,
RP11-206P5.2, ZNF229, ZIK1, ZNF274, OXCT2, TRIML2, SORBS1, NAV2, OVOS2P, FIGN, TSPAN5, ZNF213, CDC42EP1, TOX2, ARHGAP28, ODC1, ATF3, PLSCR1, RP11-321N4.5, UTP15, ARHGAP23, SAMD12, MYCL, TAC1, HBE1,
CCN6, XRCC2, GUCD1, ADAP1, AL022067.1, CA8, HRH1, CCDC97, ZNF200, TRHDE, SLC7A5, DOCK10, FERRY3, SMN1, C11orf24, EFNB2, RP11-456P18.2, SOCS2, TPMTP1, GFRA1, KLF6, SEMA3F, F11R, BDNF, RP11-47I22.4,
ZNF850, ABCB1, ARID3B, SH3PXD2B, DRD2, GOT1, KLF11, ZNF527, PDE7B, RAB6B, SLC37A2, PRRG1, SLC35F6, PKD1P5, VCX, NPHP3-ACAD11, ZNF177, GUSBP1, MID1IP1, CNRIP1, RPS10-NUDT3, KLHL29, XXBAC-BPG246D15.9, RP11-529K1.3, RCN1P2,
MMP8, HTATIP2, PHKG1, PTPDC1, TMEM47, SH3RF1, TM9SF1, SPRING1, ZNF214, LLGL2, ACSBG1, SLFN11, ZNF676, DYNLL2, CTNNA1, RBL1, CWC27, MINAR1, IL20RB, MSLN, LINGO1, MB21D2, RARB, NT5E, HOXC8,
FAR2, NUDT4, SLITRK4, NDOR1, PDGFD, RP11-726G1.1, STC2, BTG1, HOXD3, TES, ZNF736, GTF2H2B, ITPKA, LAMA1, MAGEC2, ARHGAP24, BRPF1, RAB43, SALL1, SYT1, GOLGA7B, EFNA5, CTC-260F20.3, MAGEA10, ARHGEF18,
ETS1, VCX3A, YOD1, NFIL3, ADAMTS17, AOC2, ZNF239, ODAD2, HYCC2, ZEB2, CRMP1, HTRA3, GPR85, CCDC88B, TICAM2, B4GALT1, JUN, INKA2, SMIM11, SSUH2, COL5A1, GABPB2, TMSB4X, AC005943.2, ZFP36,
CLCF1, PCDHA8, MERTK, RHOB, PROSER2, LZTS1, STARD8, ITPRIP, ASF1A, KCNJ2, TXNIP, ZNF718, TPCN2, EXOC3L2, PIP4K2A, SLC48A1, ZSCAN32, BCORL1, ZNF829, SPOCK1, KLF5, OTUD3, FURIN, ZNF525, CT83,
ARL4A, CYTH3, OR51B4, ZNF567, SPA17, GADD45A, TMX2P1, MARS2, RHBDD2, ADAMTS4, CACNA2D4, RBCK1, BZW1P2, FCMR, IL24, AC009237.8, NCAM1, DEPDC7, ALCAM, CRADD, E2F7, PLXNB3, EGR3, RBM47, KCNG1
